Organism: Homo sapiens
Source: Enrichr library LINCS L1000 Chem Pert
Set type: genes differentially expressed after treatment with a drug or compound
Resource: https://clue.io/

Up-regulated or higher (63):
ABCA1, ADGRG6, AMDHD2, ANK3, ASPN, C2CD5, CAMLG, CDK19, CDK5R1, CDKN1A, CEACAM1, CES2, CIZ1, CRIP1, CYTH1, DCLK1, DHPS, DNPH1, DUSP5, ENPP2, ETHE1, FAHD2A, FOXG1, GREM1, GYPC,
HDAC6, IFITM1, IQGAP1, IRS2, L1CAM, LAMA4, LETMD1, LIG1, MME, MRPS2, MTA1, MYC, NOP53, NR2F2, OPTN, PAN2, PLCB4, PLEKHA5, PLXNA1, PPFIBP2, PXMP2, RPS6KA1, RPS6KA5, SCCPDH, SFRP4,
SHC1, SLC25A6, SPSB3, ST13, SYNE2, TIMM9, TPP1, TRAPPC6A, TRIM2, TSPAN1, VAT1, WDR13, WDR45

Down-regulated or lower (178):
ALDH2, FGL2, SRGN, BCAT1, MAPKAPK5, PDZK1, S100A8, JCHAIN, FADS1, DCN, CHORDC1, CKAP4, P4HA2, CD58, CYP51A1, PDZK1IP1, SRSF2, ARG2, P4HA1, CXCL8, CD36, ALOX5AP, ENO1, CPE, LYZ,
P4HB, CBR1, HSPB8, EMP2, PDLIM4, HMGCS1, SQLE, OXSR1, AQP1, SLC16A3, PGM1, AK4, KRT1, PSAT1, EPHX1, FKBP11, ITM2A, C1QA, SLC25A14, UCHL3, BAG3, MLLT11, VSIG4, LMO4, SERPINA1,
AASDHPPT, PPP1R2, GLIPR1, LRRC59, GALNT2, ARF4, FKBP14, SC5D, LCN2, F13A1, ARMCX3, S100A9, PROM1, ALOX5, KLK11, IGHM, PGK1, TMED9, CYB5A, RHOB, ABAT, PTGS1, PHGDH, PPIC, GTF2A2,
DMTF1, UCHL1, CD47, DEGS1, KDELR2, MAP1A, GSTM3, PGAM1, HIGD1A, KCNJ16, SLC7A5, CA12, TFF3, ME1, HK2, MAN1A1, CCL2, KRT10, RUNX1, PYCR1, PRSS2, DHCR24, IGFBP5, PTP4A1, INSIG1,
PRSS3, CXCL9, PLOD2, TNC, MSMO1, CADM1, CD38, TPBG, ALG13, RAB25, HILPDA, KPNA2, RRAGA, APOD, TSPAN13, IGL, SCD, HLA-DRA, DLK1, STC2, PNP, FABP5, ITGAE, PCOLCE2, AQP3,
RDH11, SRPRB, BNIP3, RBP1, CTSC, CRLF1, PLTP, IGKV1-5, MIR22HG, RNASE1, DBI, CCDC92, TFAP2B, EGLN3, JMJD6, VTCN1, SPINK2, IGFBP4, ARPC2, CST6, GARS1, TES, RRP12, DDIT4, TPSAB1,
QPCT, XBP1, EGLN1, COL5A1, IGFBP3, ESR1, PPP1R3C, TACSTD2, IFI30, TSLIG3A, TMEM45A, REXO2, VCAN, CLU, IGKC, GPX3, TPM4, SUB1, CXCL14, GDE1, PRDX4, CAPZA2, CD14, NPTX2, IGFBP2,
ACSL4, NDRG1, FAM162A

Gene list: LJP007 HA1E 24H-INK-128-0.12
